Organism: Homo sapiens
Source: Harmonizome dataset Tahoe Therapeutics Tahoe 100M Perturbation Atlas
Set type: drug perturbation
Association: gene-drug perturbation associations by differential expression of gene following drug perturbation
Measurement: gene expression by RNA-seq

Increased expression (100):
PHIP, RAPGEF2, DSCAM, COL11A1, COL3A1, SAMD4A, ADGRV1, UACA, HDAC9, COL5A2, PCLO, APP, PPP1R12A, UBC, PTMA, NTM, SLC2A3, EEF2, ZNF292, FNDC3B, HIVEP2, NFKBIA, ERBB4, IMMP2L, ANKRD33B,
AKAP9, SPAG9, PDS5A, ZEB2, PDIA6, B2M, PCBP2, KDM3A, USP9X, PRTG, CTNNA2, FNDC3A, CALR, NCOR1, IGF2BP3, FAM171B, UBR5, KMT2C, HCN1, PGAP1, TCF12, LRRC4C, PCDH18, HSPA9, HSP90B1,
ANKRD12, PTPRJ, AKAP13, MCL1, ZMYM2, PARD3B, SETD5, SMG1, HERC4, SNX6, THBS1, INTS6, GALNTL6, MACF1, TRA2A, PGK1, POTEF, NHSL1, STRN3, CHD7, ASAP1, KDM5B, PLPP1, PDE3A, KDM6A,
PDIA4, PRRC2B, XPO1, RERE, HIF1A, YAP1, UBE3C, USP34, CTNNA1, ZC3HAV1, JUN, DENND5A, RFPL4B, APLP2, ARID1B, NCOA2, ARL15, JMJD1C, CTNNB1, HS3ST5, OGA, SFPQ, CHD8, TNKS2, SF3B1

Decreased expression (100):
- CDH6 (cadherin 6)
- MKI67 (marker of proliferation Ki-67)
- TOP2A (DNA topoisomerase II alpha)
- FOXP2 (forkhead box P2)
- HSPA5 (heat shock protein family A (Hsp70) member 5)
- RBMS3 (RNA binding motif single stranded interacting protein 3)
- ENAH (ENAH actin regulator)
- CENPF (centromere protein F)
- HMGA2 (high mobility group AT-hook 2)
- HSPD1 (heat shock protein family D (Hsp60) member 1)
- DST (dystonin)
- CENPE (centromere protein E)
- KIF4A (kinesin family member 4A)
- G2E3 (G2/M-phase specific E3 ubiquitin protein ligase)
- ARL6IP1 (ARL6 interacting reticulophagy regulator 1)
- GNB1 (G protein subunit beta 1)
- TPX2 (TPX2 microtubule nucleation factor)
- CKAP2 (cytoskeleton associated protein 2)
- WDR70 (WD repeat domain 70)
- PTBP2 (polypyrimidine tract binding protein 2)
- SGO2 (shugoshin 2)
- RAD21 (RAD21 cohesin complex component)
- CAVIN1 (caveolae associated protein 1)
- BACH2 (BACH transcriptional regulator 2)
- NCAPD2 (non-SMC condensin I complex subunit D2)
- USH2A (usherin)
- RPS6 (ribosomal protein S6)
- ZNF385D (zinc finger protein 385D)
- CKAP5 (cytoskeleton associated protein 5)
- CSE1L (chromosome segregation 1 like)
- CAMKMT (calmodulin-lysine N-methyltransferase)
- RPLP1 (ribosomal protein lateral stalk subunit P1)
- RPL35A (ribosomal protein L35a)
- TTK (TTK protein kinase)
- OPHN1 (oligophrenin 1)
- RPS16 (ribosomal protein S16)
- G3BP2 (G3BP stress granule assembly factor 2)
- CCNA2 (cyclin A2)
- PFN1 (profilin 1)
- VIM (vimentin)
- DSTN (destrin, actin depolymerizing factor)
- USP3 (ubiquitin specific peptidase 3)
- PABPC1 (poly(A) binding protein cytoplasmic 1)
- HP1BP3 (heterochromatin protein 1 binding protein 3)
- ARF1 (ARF GTPase 1)
- RPL23 (ribosomal protein L23)
- FAM177A1 (family with sequence similarity 177 member A1)
- DDAH1 (dimethylarginine dimethylaminohydrolase 1)
- MEF2C (myocyte enhancer factor 2C)
- UBR4 (ubiquitin protein ligase E3 component n-recognin 4)
- ARHGAP15 (Rho GTPase activating protein 15)
- CALCR (calcitonin receptor)
- TMSB4X (thymosin beta 4 X-linked)
- S100A9 (S100 calcium binding protein A9)
- KHDRBS1 (KH RNA binding domain containing, signal transduction associated 1)
- ACTG1 (actin gamma 1)
- DLGAP5 (DLG associated protein 5)
- KIF5B (kinesin family member 5B)
- CLINT1 (clathrin interactor 1)
- HERC1 (HECT and RLD domain containing E3 ubiquitin protein ligase family member 1)
- RPL37 (ribosomal protein L37)
- RBBP4 (RB binding protein 4, chromatin remodeling factor)
- AK1 (adenylate kinase 1)
- ASPM (assembly factor for spindle microtubules)
- CAPN2 (calpain 2)
- USP1 (ubiquitin specific peptidase 1)
- ACBD6 (acyl-CoA binding domain containing 6)
- HNRNPD (heterogeneous nuclear ribonucleoprotein D)
- STAT3 (signal transducer and activator of transcription 3)
- EIF3H (eukaryotic translation initiation factor 3 subunit H)
- NUP155 (nucleoporin 155)
- NUSAP1 (nucleolar and spindle associated protein 1)
- CALM2 (calmodulin 2)
- VPS26A (VPS26 retromer complex component A)
- NACA (nascent polypeptide associated complex subunit alpha)
- POU3F2 (POU class 3 homeobox 2)
- PLEKHG1 (pleckstrin homology and RhoGEF domain containing G1)
- SH3RF2 (SH3 domain containing ring finger 2)
- SACK1D (scaffolding CK1 anchoring protein D)
- PRR11 (proline rich 11)
- ABCA1 (ATP binding cassette subfamily A member 1)
- PSMA7 (proteasome 20S subunit alpha 7)
- YBX1 (Y-box binding protein 1)
- CEP350 (centrosomal protein 350)
- BUB1B (BUB1 mitotic checkpoint serine/threonine kinase B)
- ANLN (anillin, actin binding protein)
- ANXA1 (annexin A1)
- OLA1 (Obg like ATPase 1)
- SLC25A5 (solute carrier family 25 member 5)
- WDR43 (WD repeat domain 43)
- GDI2 (GDP dissociation inhibitor 2)
- PPFIA1 (PPFI scaffold protein A1)
- NDUFA5 (NADH:ubiquinone oxidoreductase subunit A5)
- DIAPH3 (diaphanous related formin 3)
- BMP5 (bone morphogenetic protein 5)
- SF3B2 (splicing factor 3b subunit 2)
- NCAPG (non-SMC condensin I complex subunit G)
- HMGB2 (high mobility group box 2)
- ARHGAP11A (Rho GTPase activating protein 11A)
- BZW1 (basic leucine zipper and W2 domains 1)

Gene list: Ropivacaine (hydrochloride monohydrate)_NCI-H661
Ropivacaine (hydrochloride monohydrate) perturbation in NCI-H661 cell line (Tahoe Therapeutics)
